Organism: Homo sapiens
Source: Harmonizome dataset LINCS L1000 CMAP CRISPR Knockout Consensus Signatures
Set type: gene perturbation
Association: gene-gene associations by differential expression of gene A following perturbation of gene B
Measurement: gene expression by L1000 assay

Increased expression (249):
SSBP2, IFI27, GNAS, PEG10, ECM1, SPRED2, KRT7, ATF3, TM4SF1, S100P, KRT14, TUBB2B, HSPA1A, CXCL14, MX1, QPCT, JCHAIN, SLC5A6, FKBP11, AMDHD2, SGCE, GPM6B, FABP4, TUBB2A, MME,
QPRT, SPINK1, EEF1A2, CXCL12, IFIT1, GLOD4, FGF13, DNAJC12, HMOX1, COL6A2, SOX9, CDKN1A, HSD17B2, CLIC5, ISG15, PLK2, COCH, RRAGC, PPP1R15A, GPNMB, TYRP1, LPIN1, H2AC6, DNAJC6, PDZD2,
CRABP2, RBM34, SERPINA5, FGG, SPINK2, IRF7, ASNS, WASHC4, GPR137B, SRPX, SCG5, RRAGD, CALML5, AHNAK2, GEM, PCOLCE2, CRYAB, MVP, CHST15, SEZ6L2, TMEM158, PPP2R2B, COL11A1, AIM2, HOPX,
CTSA, MT1M, IFI35, SCGB2A2, ID3, EGR2, EMP1, PDGFC, KLK5, ITGA3, H2BC12, AKAP8, INAVA, SNAI2, ADH1B, ITGB4, EFNA1, FN1, NMNAT2, HEPH, MAGEA3, RABAC1, CCNA2, HLA-B, TAC1,
CST1, SELENOP, OXTR, WDR45, SLC26A3, GULP1, ASS1, GJA1, S100A14, DNAJB2, TPP1, TLK2, PHLDA1, RAPGEF2, POLR2D, DKK3, CX3CL1, POU2AF1, MEN1, LRP4, GADD45A, PHLDA2, PACSIN2, S100A7, HLA-F,
SEMA3C, OPTN, RCAN1, IFI44L, AZGP1, ZFP36L2, UBE2L6, LEF1, DCN, RFTN1, TRIB2, DDA1, GADD45B, EGFL6, ABCB1, BRD4, MT1X, ATF4, AQP3, TP53I3, NEU1, TCTA, RBMS1, RHOC, PEA15,
GABRP, RSAD2, TNFRSF17, MFGE8, RELB, CHST11, MGLL, GPC4, SCUBE2, STAP2, CSRP2, SLC39A14, PRSS8, KRT15, IFI6, TNFRSF10B, MSN, TNFRSF12A, CXCL13, RGS16, IFIT3, MCOLN1, PMP22, IFRD1, MMP11,
MZB1, SIRT3, WIPI1, LUM, BRCA1, HERC5, MICAL3, TIMP3, MEP1A, ADRA2A, SLC7A5, UBA1, TRAF5, IFI44, IVNS1ABP, DHRS11, LHFPL2, ELL2, LGALS3BP, FGB, PDGFRA, SERPINI1, MMP1, ZEB1, BEX1,
GCG, FOSL2, TIPARP, TWIST1, PRSS23, VGLL4, ELF5, CTSD, COL6A1, MMP19, GNG11, BEX4, PLAT, ZMAT3, BAMBI, RAB9A, GNAI1, SPHK1, IL1B, GBA1LP, OAS3, TSC22D1, TRIB3, ISG20, HMGCS2,
TRIP6, ADAM12, ZFHX4, SLC1A1, THY1, BCL2L13, GTPBP2, LAMP1, NPY1R, ZBED2, KLF6, FNTA, VIM, CYP24A1, IFIH1, ATP6V1C1, COL15A1, SUGCT, YPEL5, TAP1, HEXA, RETSAT, NEBL, DYNLL1

Decreased expression (250):
PRPF4, LYZ, NFATC3, ALDH1A1, IKBKE, PTK2, TFF3, LGALS13, GPX2, KDM5D, TOB1, ASCL1, CCP110, IMPA2, THAP12, ZBTB18, TMT1A, WFDC2, POLE3, MS4A6A, GALNT6, LTBP1, GCA, MNDA, ALDH2,
DCXR, CSTA, PLN, JPT2, CST3, HBB, FBP1, CA9, TIMM22, TCN1, NCAPD3, SCD5, LTA4H, HSD11B1, CD302, MUC4, CKS2, H2AX, ELANE, SPINT2, SVIL, IGFBP2, CFD, ASRGL1, HS3ST1,
OPHN1, UPK1B, TSPYL5, CFP, RRAGA, HSDL2, CCR2, CILP, MPO, NMU, ALDH7A1, CHEK2, MECOM, CYP2B6, LCN2, COMMD8, GSTA1, LRP8, ARID4A, LSM5, C3, IDH2, ENC1, SCGB1A1, NTS,
EFEMP1, RARRES1, SORL1, FERMT1, CD2, OLFM1, GNAQ, ANXA3, SLC15A2, PTGS1, CRLF1, SLC37A4, CLEC7A, SERPINB3, S100A8, RACGAP1, ADAM28, COXFA4L2, SNRNP25, CD48, FADS1, MMP12, BPIFA1, RMI1, PSRC1,
MYH11, TARDBP, HAL, TRMT5, P2RY13, STEAP1, NIPSNAP2, CDS1, PRR11, BSPRY, FGL2, CITED2, PAN2, TSPYL1, BMX, TMPO, GALNT12, SORD, CARMIL1, PLK1, MPZL2, GIMAP4, CX3CR1, UNC13B, GRK5,
FCN1, GLB1L2, MYOC, RUFY3, PAK1, FGFBP1, OTULINL, EIF1AY, ZBTB20, DLGAP5, ALDH1A3, CYB5A, TESC, HMGB2, SAMHD1, ELOVL6, PIMREG, CYBB, PRDX2, SLC2A4RG, NUDT4, ZNF721, MRPL48, MSANTD2, FRY,
AGR2, CEP43, IL1R1, PLOD2, TNC, DHRS3, CXCL8, TBL1X, SPA17, LST1, NR2F2, SULF1, CSF3R, HCK, S100A12, IGFBP5, MYOM2, GSTT2, NRGN, ACAT2, COL1A2, MDFIC, TTN, PDIA4, VTCN1,
SHTN1, RPA3, MTARC1, ADAP1, CEP55, CALML4, NUP107, CCR5, IER3IP1, DDAH1, TMEM14A, VASH1, SLC17A7, DDX3Y, SKP2, MAD2L1, TMC5, SLC2A9, ZNF532, GSTM3, ACO1, MYOZ1, RAB4A, CENPE, EMP2,
PTGIS, TYROBP, ALPK3, PTBP3, TXN, MARCO, SERPINB9, FCER1G, KIF1B, CYP4F3, PTGES3, EPN2, PYCARD, BHMT, GRHL2, TMEM14B, NUSAP1, COQ2, CTSH, KIF20A, INSIG1, LIN7C, STOML2, CLEC11A, RFK,
RLN1, ACTG2, KCTD12, IFT46, RNASE2, PKP2, LAIR2, RETN, RXRA, UCP2, CLEC10A, ATP8A1, MAPK10, CD4, ESRP2, CNTN1, KCNJ15, NEK2, CASP2, TPRKB, C6, TMEM168, CASP1, PAQR4, TLR5

Gene set: LENEP
lens epithelial protein (NCBI Entrez Gene Database, 55891)
Link: https://ncbi.nlm.nih.gov/gene/55891
